BRD-K67868012_PI-103_LNCAP_3_h_1.11_um
Homo sapiens, Harmonizome dataset LINCS L1000 CMAP Signatures of Differentially Expressed Genes for Small Molecules

Set type: small molecule perturbation
Association: gene-small molecule associations by differential expression of gene following small molecule perturbation
Measurement: gene expression by L1000 assay

Increased expression (41):
- 1060P11.3
- BCAS3 (BCAS3 microtubule associated cell migration factor)
- CA12 (carbonic anhydrase 12)
- CCNG1 (cyclin G1)
- CD59 (CD59 molecule (CD59 blood group))
- CXCL5 (C-X-C motif chemokine ligand 5)
- CXCL8 (C-X-C motif chemokine ligand 8)
- EEF1A2 (eukaryotic translation elongation factor 1 alpha 2)
- EPS8 (EGFR pathway substrate 8, signaling adaptor)
- FAM13A (family with sequence similarity 13 member A)
- FAR2 (fatty acyl-CoA reductase 2)
- FBP1 (fructose-bisphosphatase 1)
- GALC (galactosylceramidase)
- HOXC6 (homeobox C6)
- IGFBP1 (insulin like growth factor binding protein 1)
- KDM3A (lysine demethylase 3A)
- LARS1 (leucyl-tRNA synthetase 1)
- LGALS4 (galectin 4)
- MGP (matrix Gla protein)
- MKRN1 (makorin ring finger protein 1)
- NEFL (neurofilament light chain)
- NOTCH2NLA (notch 2 N-terminal like A)
- NPDC1 (neural proliferation, differentiation and control 1)
- NR2F2 (nuclear receptor subfamily 2 group F member 2)
- NTS (neurotensin)
- PCCB (propionyl-CoA carboxylase subunit beta)
- PLBD1 (phospholipase B domain containing 1)
- PNMA2 (PNMA family member 2)
- PROM1 (prominin 1)
- PTHLH (parathyroid hormone like hormone)
- RBM47 (RNA binding motif protein 47)
- SLC37A4 (solute carrier family 37 member 4)
- SLC3A1 (solute carrier family 3 member 1)
- SPTBN1 (spectrin beta, non-erythrocytic 1)
- SULT1C2 (sulfotransferase family 1C member 2)
- TBX2 (T-box transcription factor 2)
- TCN1 (transcobalamin 1)
- TESC (tescalcin)
- TFF1 (trefoil factor 1)
- TFPI (tissue factor pathway inhibitor)
- ZNF451 (zinc finger protein 451)

Decreased expression (27):
- BTG3 (BTG anti-proliferation factor 3)
- CDC25A (cell division cycle 25A)
- CDC42EP3 (CDC42 effector protein 3)
- CHAC1 (ChaC glutathione specific gamma-glutamylcyclotransferase 1)
- CKB (creatine kinase B)
- DDIT4 (DNA damage inducible transcript 4)
- EMP1 (epithelial membrane protein 1)
- ETS2 (ETS proto-oncogene 2, transcription factor)
- FBLN1 (fibulin 1)
- FCMR (Fc mu receptor)
- HSD17B6 (hydroxysteroid 17-beta dehydrogenase 6)
- KLK10 (kallikrein related peptidase 10)
- KRT4 (keratin 4)
- KRT5 (keratin 5)
- MAT2A (methionine adenosyltransferase 2A)
- MMP11 (matrix metallopeptidase 11)
- NXN (nucleoredoxin)
- PCP4 (Purkinje cell protein 4)
- PEG10 (paternally expressed 10)
- PPP1R3C (protein phosphatase 1 regulatory subunit 3C)
- RGCC (regulator of cell cycle)
- S100A2 (S100 calcium binding protein A2)
- TIMP3 (TIMP metallopeptidase inhibitor 3)
- TNS3 (tensin 3)
- TPPP3 (tubulin polymerization promoting protein family member 3)
- TPSB2 (tryptase beta 2)
- ZFP36L1 (ZFP36 like 1 zinc finger CCCH-type)
